Gene set: HCMV_TB40E_24Hour_19951172_GSE14816
Species: Homo sapiens
Database: Harmonizome dataset GEO Signatures of Differentially Expressed Genes for Viral Infections
Study: GSE14816
Link: http://www.ncbi.nlm.nih.gov/geo/query/acc.cgi?acc=GSE14816
Set type: virus perturbation
Association: gene-virus associations by differential expression of gene following viral infection
Measurement: gene expression by microarray

Increased expression (300):
PALM2AKAP2, DUSP9, CXCL10, ZNF780B, PRKCZ, PERP, MT2A, INSL4, CCNJ, ISG15, TTR, FUT4, MT1H, COX11, CCL8, TARS1, PLAAT4, CD80, TBP, MEST, TMEM248, GAGE6, USP18, UBE2Z, FERMT2,
IFI35, PLSCR1, CHRNA5, LZTS1, KIF4A, ISG20, MBD5, NEUROD4, BCL2L14, GABRA3, MT1F, S100A2, LAMA2, BCAS4, MRPS18A, POLR3D, PKLR, IPPK, MT1M, GCH1, PSME1, RAB8A, PIP4K2C, IFNB1, BMPR2,
SSX5, IFIT1, PLS3, ODC1, CA12, RASL11B, SLC12A8, SDF2, ETV7, OASL, PRKCH, CXCL11, IFIT5, ATF4, TACO1, IFIT3, NOSIP, ENPP4, LAP3, ASCC1, UBE2S, ICAM1, WARS1, MT1X, TP53BP2,
CRISPLD2, SH3GL2, CTRL, THNSL2, ASNS, ATG2A, GMPR, AIM2, SUGP1, OAS2, IGHM, OR7E38P, CD55, CHST10, PLA2G12A, ALDH18A1, VRK2, NCAN, DHX58, HERC6, PSMB9, SLC1A4, IRF9, MCM3AP-AS1, IRF7,
SIRAL2, WNT2B, PTPRK, PLAA, ARG2, SLC22A14, GAD1, SAT1, STOML1, RABGAP1L, DLX4, RBPMS, PSME2, GLRB, TRIM31, GCAT, SOX13, B3GALNT1, H2AB2, NR4A2, HCG4, SOSTDC1, NUP155, CDKN1C, CCRL2,
PML, PARP11, RCN1, QSER1, RSAD2, LIPE, PDGFRL, HERC5, MAIP1, TMEM106C, GBP1, MX2, CELSR3, NFIL3, SLC12A2, TAP1, APOBEC3B, OSM, ABCB1, COBL, HOXD12, GABRB3, TCEAL1, SENP5, PPP2R2A,
CAMK2B, ATXN7L1, OPTN, SLC22A4, CHAF1B, TNFSF10, TRANK1, NEUROD2, BAG3, LRFN3, SUPT3H, TUBG1, HDDC2, HYLS1, UNG, YJU2, SLC25A28, ZEB1, TAC1, MCM5, C11orf71, SMAD3, TDRD7, UBE2L6, ETNK1,
LINC00474, ELMO2, TOR1B, FAM53C, TRIP4, AOC3, NECTIN2, PSMD2, ZNF215, ASCL1, SHFL, RAB8B, AMOTL2, TGIF2, TOX3, PPA1, RFC5, GOLT1B, ENO2, RPH3A, THUMPD2, IL15RA, PAFAH1B2, LRIG2, FBXO31,
IFNA21, TOE1, KCTD14, RBMS2, SELL, PANX1, DOCK6, SFRP1, IL2RB, ZNF593, DKK2, CACNA2D2, FXYD6, CCNE2, EIF2AK2, RIPOR2, CHST12, KIF3C, VAMP5, SLC35F2, APOL3, ADGRB1, C22orf46P, SPTA1, CSPG5,
KPNA1, SLC31A2, WEE1, PCBP4, DUSP5, AKAP3, TNFSF18, CDK1, HMGN5, ARHGEF5, HOXC10, ZWILCH, SPSB1, CA8, ZBTB32, PSMC4, SLC35D1, EIF6, TCP1, PEG10, BMPR1A, CDC7, RFPL2, GAGE3, DIPK1A,
IGFBP7, NR4A3, H2BC9, HAP1, ZBTB16, CADM1, STAT3, TMEM268, USP25, TPSB2, MRPL28, CHMP6, REM1, APOBEC3A, ASF1B, HSPA4L, APOL2, DSP, PSMA2, NAMPT, SFXN1, LMCD1, BIRC5, TUFT1, CDK17,
TIMELESS, EFR3B, CHMP1A, DUSP12, TMEM140, UQCRFS1, ZNF484, RUNX2, KLK13, HLA-C, TPD52L1, PMAIP1, PPP1R8, C21orf91, PCLAF, DNAJA4, CNP, PHF11, MCM3, TSPAN13, NRN1, RNASEH2A, MCAM, DOC2A, IFIT2

Decreased expression (300):
TEX264, NT5DC2, MARK2, TTTY1, INSRR, HIP1, SLC16A3, RPS6KA1, BLCAP, PABPC1, GSTM1, RASAL1, TBC1D17, GPR6, OPN3, NACC2, MYG1, CPA1, TMEM160, MAPKAP1, ENG, TFE3, PCM1, REX1BD, CCNI,
ISYNA1, ST6GALNAC4, GLS, ATG9A, SUN2, DENND4B, GALE, GPX4, GSTM4, WAS, KIFC1, PRSS3, PGLS, ITPKB, GPD1, PCYT2, TOLLIP, ABCA7, NME4, SCAMP2, FAM50A, PITRM1, AP2S1, SLC20A1, SHB,
CTNND1, UQCRC1, LRP1, PAPSS1, ABHD2, ATP11A, HADHB, RABGEF1, MPG, BDH1, HNRNPAB, PSENEN, DUSP7, TRAV8-3, POU5F1B, FAM174C, ADORA2B, HIF3A, PARVB, ZNF219, DGKZ, DNAJB5, HCFC1R1, MPV17, AP1M2,
C1orf115, TOMM40, MREG, B2M, PRKX, ALOX5, TNNT2, CDR2L, SPIN1, SDCBP, BICD2, SLC12A9, CYB561D2, IL17RC, MRPL34, RRAGD, SNTA1, KRT7, FAM124B, ADAM12, IGKV1OR2-108, SUSD6, SIRPA, CLTB, KCTD5,
THEM6, TOM1L2, HCLS1, SPG21, NAA10, AGPAT1, LPXN, TOB1, AP1B1, ATP6V1B2, UCP2, GLTP, DENND4C, COX8A, CS, NPM3, SLC11A2, YBX1, ARL6IP1, MTDH, HLA-DRB1, ATP1A1, NPEPPS, ASTN1, IRGQ,
WDR77, SPDEF, ATP5MC3, UBE2G2, ANP32B, HYAL2, C1orf159, CLDN9, MAN2C1, KPNA4, STK16, SLC25A15, RALY, USP19, MYO1F, FAM89B, ATXN1, ITPK1, LYSET, PPP1R7, DUS1L, MDH1, MATK, KHSRP, CSTB,
GAA, NDUFA13, FLNA, RXRA, JUN, TTLL12, N4BP3, C11orf68, GOLGA3, SLC5A1, IDH3G, CD44, SPP1, MOSPD1, CARD14, CAMK1, ERN1, WDR37, ULK2, GREB1, TECR, SATL1, MRPL12, ABCF3, TMED10,
SSNA1, NDUFS8, SLC39A4, CD63, ACAN, VPS35, IMPDH1, MACF1, M6PR, STARD7, DPM3, ZNF706, SRSF9, ZBTB48, KIF22, PLEKHB2, MYCBP, CPM, TRAPPC2L, COPS7B, ATP5PD, CSRP1, TIAM1, CD79B, ENDOG,
FAIM2, FA2H, EPB42, ACTR8, PRPF8, CTSB, MAP4, GRAMD4, MYH15, GPR35, MRPL11, VAT1, MRPS34, GGA3, MRC1, FGR, ANXA11, BCKDK, XPA, COL4A4, MAP1S, TMEM223, ZNHIT1, PROZ, IMP3,
SHMT2, HERPUD1, RRP1B, TAS2R8, LYPLA2, ABCG2, MZF1, TUBA1B, HABP2, SPCS1, CLN6, GUSB, ZNF573, SLC39A11, SLC3A2, BAIAP2, FLT1, HAMP, NUP210, PABPC4, POMT2, GABARAP, RABL3, IGF2BP2, CD247,
RYK, MACROH2A1, HHLA1, LASP1, ARHGEF12, LITAF, MAPK13, PTP4A2, GNAQ, TPSAB1, SORBS3, DUOX1, SMPD2, LMX1B, IL22RA1, A4GNT, AHNAK, PRB3, AMDHD2, FOSL2, AP3S2, SIGLEC7, NFE2L2, SEH1L, CEBPA,
RASSF7, TAX1BP3, STYXL1, ST13, CBR4, TALDO1, SDF4, PTGES2, SLC66A1, PIK3R1, NSMAF, C5AR1, PBX3, TGFA, FKBP1A, PDE1C, CHST6, LRFN4, NOC4L, MITF, GUCA1A, MBP, GGA1, PLEKHJ1, CLCA1
